Set: CPC004 PC3 6H-colforsin-10.0
Species: Homo sapiens
Database: Enrichr library LINCS L1000 Chem Pert
Set type: genes differentially expressed after treatment with a drug or compound
Resource: https://clue.io/

Up-regulated or higher (20):
- ANK2 (ankyrin 2)
- ATP2B1 (ATPase plasma membrane Ca2+ transporting 1)
- BAG3 (BAG cochaperone 3)
- CCR9 (C-C motif chemokine receptor 9)
- COCH (cochlin)
- DCTN5 (dynactin subunit 5)
- EID1 (EP300 interacting inhibitor of differentiation 1)
- FAM234B (family with sequence similarity 234 member B)
- IL16 (interleukin 16)
- IPO9 (importin 9)
- ITGB3 (integrin subunit beta 3)
- ITM2B (integral membrane protein 2B)
- KAZALD1 (Kazal type serine peptidase inhibitor domain 1)
- MCM3 (minichromosome maintenance complex component 3)
- NPRL3 (NPR3 like, GATOR1 complex subunit)
- NRXN2 (neurexin 2)
- PHKB (phosphorylase kinase regulatory subunit beta)
- PIGH (phosphatidylinositol glycan anchor biosynthesis class H)
- PMP22 (peripheral myelin protein 22)
- TCF20 (transcription factor 20)

Down-regulated or lower (11):
- ACYP2 (acylphosphatase 2)
- AP1M2 (adaptor related protein complex 1 subunit mu 2)
- ASCC3 (activating signal cointegrator 1 complex subunit 3)
- CCL5 (C-C motif chemokine ligand 5)
- CHD7 (chromodomain helicase DNA binding protein 7)
- CHRNA3 (cholinergic receptor nicotinic alpha 3 subunit)
- DOCK6 (dedicator of cytokinesis 6)
- FTSJ1 (FtsJ RNA 2'-O-methyltransferase 1)
- IFNW1 (interferon omega 1)
- NPR1 (natriuretic peptide receptor 1)
- SLC5A6 (solute carrier family 5 member 6)
